# MCF7 TUCIDINOSTAT 100NM 24H

Organism: Homo sapiens
Source: Enrichr library Sciplex Drug Perturbation Signatures 2025
Set type: genes differentially expressed after treatment with a drug or compound
Resource: https://jaspar.elixir.no/

Up-regulated or higher (498):
CHD4, FUS, NDUFB11, CPT1A, MVP, SREBF1, GABPB1, SIMC1, HEATR5B, GPR160, NEDD4L, RFXANK, EIF3K, EML4, FHIT, GPRC5A, AP1G1, MED28, GATAD2B, MGLL, S100PBP, SGCG, KRT18, PIK3R1, FLNA,
UTP23, DNMBP, NPY1R, RTN4RL1, SIL1, EFNA5, ATP8A2, UGP2, UBE2N, EPB41L1, AIFM2, DNAJC3, ACOT8, UBTF, VAV3, GORASP2, HNRNPR, ZNF83, RAB25, RPL18, LRRC28, NOM1, MBOAT2, MB21D2, ATP2B4,
SLC38A12, HSH2D, KRI1, TMEM167A, ANK3, PGR, SLC9A1, NRBP1, GON4L, HSPB1, FBXO16, SSBP4, TFDP1, TMEM39A, GLI3, SHLD2, BABAM2, RNF8, ARMH3, PRPF40A, PUM3, ZCCHC7, RDX, PTPN11, TRIM37,
TONSL, KNTC1, STC2, TUBD1, ENO1, FRAS1, JARID2, BLTP3A, SLC27A4, DDX55, SCD, TBC1D22A, COX7A2, GTF2IRD1, G3BP1, ZNF710, MYL12A, TICRR, BCAS4, SPTSSB, MRPS31, RPL28, RPL11, SND1, BCAS1,
UBE3C, KCNK5, LOC102724023, DCDC2, GNA13, RFX7, TLK1, RAPH1, TNIP2, ZC3HC1, ZNF652, KLHL22, PPP2R2C, NQO1, EPN2, FGGY, HDHD3, SLC9A7, KAT8, ELF3, RBL1, DDX50, ANKRD46, TMSB10, ZNF346,
EMP2, MECOM, MTF2, EEF2, ARL8B, MISP, ITCH, ACTN4, ZNF706, ZNF217, YME1L1, PRCC, APPBP2, TAF1, ENOSF1, SH3BP5, CCDC6, ARPC4-TTLL3, S100A14, CENPI, POFUT1, ZCCHC8, UBE2I, LRRC75A, DYNLL1,
ZMYND8, FAM120B, ZNF592, SCFD1, PLIN3, HADHB, ZNF274, ATXN2, PPP2R2A, EZH2, RAPGEFL1, TBL1X, TIMM23, LANCL1, PPP4R2, LYRM4, ZNF765, MYO10, RACGAP1, TUBA1B, MICALL2, ESRP1, QARS1, DNM2, MAST4,
ZNF609, CCDC142, TBC1D10A, TOP6BL, FKBP5, SRSF10, UBL3, TGFB2, SLC25A25, ASCC1, BCAS3, LSR, ADAM17, CD2BP2, PHACTR2, XKR6, FUBP3, RBM47, PBX1, ZNF714, PUF60, BCOR, SCGB1D1, SNX2, RPF1,
RABGAP1L, MRTFB, PAPSS2, PSMA2, SLTM, FAU, KIAA1671, RSL1D1, NEDD4, ZC3H7A, SLC25A21, GTF3C2, POLA1, KHDC1, RABGAP1, DDX3X, MRPS18B, FBL, MAGED1, WWC2, FPGS, SMARCD2, NAV1, QRICH1, MRTO4,
METAP2, AATF, RNF223, HOMER2, BRF1, SERINC1, PUM1, CDC42SE2, PPCDC, KIAA0232, RPL36, XRCC3, TPD52, SNX6, NAV3, ADNP, MBOAT1, SAE1, EIPR1, TEX9, PRR14L, ERGIC1, NUP210, AFG1L, CDC45,
TBCE, MIPOL1, LOC112694756, SF3B1, HIP1, NVL, ITPRID2, CKAP4, RAD51C, RAB31, ATP5F1E, CALM2, CPEB3, CTSD, ZFR, LCLAT1, UGCG, NOL10, PKM, BCKDK, NT5C2, RPAP2, BBX, LMBRD1, HIVEP3,
DAD1, MARCHF7, TNFRSF11B, RNF167, TOM1, COL5A2, FOXP1, POTEF, ABHD3, EXD2, TBK1, ATAD2, ITGB4, NEK8, MSH3, DYNLL2, CALU, COPE, IKZF2, TATDN1, DERL1, PRKX, DEPTOR, ERBB4, GOLPH3L,
ARRB1, CRLF3, KRT8, VEZF1, DCBLD1, PHF21A, KIF16B, RC3H2, GRHL2, WDR1, MLXIP, ZMYND11, EXOSC5, PDXDC1, IQCB1, ENSA, ERP44, JMJD1C, CRYBG1, KLC1, PATJ, RPS2, PRDM2, KCNMA1, FBXL5,
SS18L1, FUT8, RERE, PLEKHA6, AKAP8L, SYNGAP1, ITGA3, DOCK1, KIF18B, AUTS2, FOXN3, ISG20L2, PPP6C, CLDN4, DNASE1, STX7, MED13L, HNRNPL, TTC28, FUBP1, SVIL, DMKN, PGCKA1, CTPS2, POLR2L,
HECW2, LONP2, EIF4G3, IGF1R, FKBP8, RPS23, XPO1, PRICKLE2, ISG20, KIF1B, HNRNPAB, MYO1D, CTCF, TMED2, POU2F1, IER3, XRCC4, TTC19, TMEM135, SBF2, KLHL8, CDH18, BASP1, CRABP2, PRELID2,
MYL6, HSP90B1, KRT19, MACC1, RPL19, TRAK1, PIK3C2B, CDK5RAP1, CC2D1A, STYX, TRUB2, NUP153, ACTG1, OXSR1, METTL22, CALML5, UBE2K, SETD5, NBPF15, FKBP9, FLNB, NR2C2, SUPT3H, STX8, NCAPD2,
NUFIP2, TRERF1, PTGR1, LRP1B, KRT80, NMRAL1, VPS45, COX7C, RPS11, SAMD12, PRLR, RPL37A, BPNT1, POLGARF, CLDN3, ZNF800, PPM1G, MUC5B, EEF2K, NME7, UBE2E1, SEMA3B, SGF29, MCC, PELI1,
PCDH7, ARL6IP5, FRMD8, FUCA2, BRIP1, FARP2, DNA2, NCAPD3, IQGAP1, PPP3CB, POLR1A, FAM168B, USP22, ETF1, MBD5, ARID5B, DPP7, EIF3D, FDFT1, WASHC5, UBE2D2, MACF1, FOCAD, LYPLAL1, NT5C3A,
SETD7, KIF14, RPL29, MACROH2A1, NOS1AP, FAAH2, SEC31A, PREX1, TEX10, UGDH, TUBB, PLOD1, MRPS18C, CDYL, CACNA1D, NOP14, MAGED2, RHOBTB3, DENND5B, KIAA1217, RAD54B, ATAD3B, SYCP2, BRCA2, RFX3,
MYOF, TM9SF4, GAPDH, DENND10, NCOA3, PFKP, NOP58, TUBA1A, TENT5A, WDR44, RPL34, PCED1B, POLR1D, IARS1, LETM1, SCAF8, ELAPOR1, ZNF778, MREG, LEKR1, CCNT1, AP1M2, H1-3

Down-regulated or lower (499):
RAD23B, DNMT1, MRPS34, N4BP2L2, ATP2A2, PRKCE, SLC38A1, CUX1, P4HA1, ANAPC16, DNAJC11, LMAN2, CCSER1, RAD23A, IFI6, ARID2, PBRM1, ABHD2, MCM4, FTH1, PLXDC2, CYRIB, MACROD2, BSG, CREBBP,
SMYD3, MBD4, ZBTB35, TRIP11, NRP1, BTBD7, CACNA1C, PPA2, CHD1, SLMAP, ZMYM2, H2BC5, RNF24, GIGYF2, FBXW7, CMYA5, SLC1A5, SARS2, TUFM, DIAPH3, CST3, SNX13, ISOC1, BTN3A3, PLEC,
NCOA2, PPM1D, ADAR, MALRD1, RPS7, SUMF1, ACAP2, NECTIN2, GLYR1, UBE2R2, SACK1B, PACS1, DCAF7, EXOC6B, CA12, ELOF1, USP15, CCNI, UACA, CALCR, SDK1, ESR1, FANCA, MKI67, TIAM2,
BMP7, VSIG10, ST8SIA6, CLASP1, ZC3H3, RPS27A, RPS6, SYTL2, LONRF2, ZDHHC12, DDB2, BDP1, SEC61A1, BRI3BP, LMNB2, ARID4A, ATP11B, PSMD5, TEX2, TBC1D5, CAMK1D, PHTF2, STK38, SLC4A7, GREB1,
NCKAP5, POLR2A, KDM3B, GNA12, SKP1, SCAF4, RALY, LAPTM4B, SLX4IP, STAU1, TRAM1, FBXL20, BRD4, RPLP0, KMT2A, STARD10, TASOR2, USP34, DTNB, TMED10, CASK, ARFGEF3, ANKRD28, MECP2, IFT88,
ZSWIM6, PTK2, ARHGAP26, ARFGEF1, APLP2, ARL15, PHIP, SLC35E1, PPP1R13B, ARPC2, TRIM56, PTPN1, LYPLA1, TCERG1, RALGAPA1, ASH1L, FRYL, EPB41L2, EPS15, KATNBL1, ACBD6, STRBP, DDX46, RPS16, METRN,
PXDN, DIDO1, LPCAT1, SRPK2, AGO3, CENPP, AKAP9, SETD2, CSNK2A2, MLLT3, SBNO1, SETX, PSMB5, PFDN4, UVRAG, ANKLE2, PARD3B, RPS8, BIRC6, RBM4, CENPF, DSTN, UBR2, KMT5B, SPTAN1,
RPL15, RB1CC1, MED13, MCM9, SLC6A4, FBXO11, AP3B1, TNPO3, SEC13, IMMP2L, RALGPS2, INPP4B, HMGN1, CCND1, EXOC4, MAP3K2, MBTD1, SON, ROCK2, ADGRV1, SYNE2, KIAA0319L, DYNC1H1, WDR26, ADAMTS19,
PSMB4, TLE1, QSER1, HNRNPUL1, SMARCC2, SQLE, CAMKMT, GMDS, NR2F2, SCARB1, GLUL, HS6ST3, ATP9A, LRRC58, PAN3, NBEAL1, TBCK, GPC6, TBC1D12, CYB561, PPP4R3A, PITPNC1, PPFIA1, BCL2, PPM1H,
LRBA, ARHGAP5, PDZRN3, RPL12, GTF3C4, ROCK1, NPNT, RPLP1, FGF13, NPC2, SFMBT2, CLPTM1, EYA2, CELF1, RPS3, GFRA1, MXD4, FAM177A1, MAP3K3, RPN1, GATA3, ADISSP, PPDPF, SMCHD1, PRRC2C,
ANKS1B, TMEM131, MROH1, ARHGAP10, CD81, TTC7A, DLG5, THADA, FBXL17, WAPL, COX6A1, GAN, BPTF, RBBP6, RPL8, HCFC1, TANC2, TPT1, STRN3, CRIP2, PCLO, RPS9, RANBP9, NAP1L1, ABL1,
MAGI3, TMTC2, ERBIN, MARK2, CDR2, GSK3B, CAMSAP2, SUPT6H, BTBD9, SNX29, SPATA7, ASCC3, CHD6, BMPR2, ANKRD17, PDS5B, PSME4, ZNF638, ANKRD26, LRIF1, HECTD4, NFAT5, VCP, METRNL, UBL4A,
ITPR2, YWHAB, RMND5B, MARK3, ARHGEF12, YWHAZ, ACSL3, HERC4, CSDE1, EIF4G1, TOM1L2, HDGFL3, PDLIM5, MYDGF, ANAPC5, RPL30, VPS13B, GSTZ1, CAPNS1, MAN2A1, RIGI, LAMP2, MTDH, KDM5B, CAMK2D,
RBM39, PITPNA, SERINC3, RGS6, SCAMP2, FAM193A, HDLBP, KDM4C, IPO9, RAB40C, RPN2, EFCAB14, PITRM1, SYNCRIP, HSP90AB1, ADCY1, NTN1, CHLSN, STAT3, RMDN1, ZC3H14, DST, HIF1A, BRWD1, DSPP,
TTC3, EEA1, DAAM1, SLC12A2, URI1, MYO5C, INO80D, ANP32B, UTRN, HEATR6, RCOR1, USP32, GAPVD1, ZFP36L2, ZNF429, SLC24A3, NEO1, ESYT2, NSMCE2, HSF1, HSP90AA1, AKR7A2, EEIG1, SHISA9, IFI27,
PDS5A, WWOX, GALNT1, RPL32, RPL7A, ADIPOR2, CNOT2, KMT2C, PRKDC, LRP10, TRIM28, AREG, RHBDD2, MICU2, CERS6, EEF1D, NUCKS1, MAP3K5, LY6E, MAZ, ETV6, NHSL1, HECTD1, REV3L, ATF5,
EVL, TMCC1, SPINT1, ARHGAP32, ZNRF1, TAF3, TBC1D9, EIF3E, SGMS1, CPSF1, SPPL3, RPL13A, ELK4, TAPBP, TNPO1, TLK2, LDLR, DMXL1, AKAP13, SAMD1, PTPRA, USP7, NPAS3, NUP160, PHYKPL,
SLC19A1, RABEP1, SULF2, SMAD3, LMBR1, RACK1, PPP1CA, LLGL2, DMXL2, H3-3B, ITGB1, NRIP1, FZR1, APRT, RPRD2, TMPO, KIF5B, LARGE1, PMEPA1, SRRM2, PABPC1, ABCC5, ZXDC, NIPBL, PERP,
ITFG1, STK24, CACNG4, NPLOC4, TNRC18, RPSA, GLG1, EXT1, MDM4, ASTN2, PPP6R3, ATP1B1, ZDHHC24, MDM2, GTF2I, GOLGB1, CDC42BPB, PRC1, RAB6A, TACC1, PPIB, CALR, RPS19, BAZ1B, MYO5A,
RTN3, R3HDM2, DCAF10, TMEM181, RAD21, MYH9, PCNX4, APBB2, KAZN, VTI1A, FMN1, SPATS2, UBN1, MAPK6, COPB2, CUL3, RPS4X, MAN1A2, ATAD2B, TRIP12, SENP6, TOPBP1, TOP1, MGAT5
